Organism: Homo sapiens
Source: Enrichr library RummaGEO DrugPerturbations 2025
Set type: genes differentially expressed after treatment with a drug or compound
Resource: https://rummageo.com/

Up-regulated or higher (1005):
A2ML1, ABCA12, ABCA7, ABCB5, ABCC10, ABCC2, ABCC5, ABHD17B, ABHD18, ABHD4, ABLIM1, ACAD10, ACAP1, ACAP3, ACCS, ACKR3, ACKR4, ACO2, ACOT2, ACP6, ACSS1, ACTA2, ACTG2, ACVR2A, ADAM10,
ADAM12, ADAMTS13, ADAMTS14, ADAMTS3, ADAMTS5, ADAMTS7, ADAMTSL4, ADGRG7, ADHFE1, ADORA2A, AEBP1, AGL, AGO1, AGO3, AHCYL2, AHNAK, AJM1, AKAP13, AKAP6, AKIP1, AKT3, ALCAM, ALDH3B1, ALDH8A1, ALOX12,
ALPP, ALX4, AMACR, AMOT, AMPD2, ANKRD10, ANKRD34A, ANO2, ANO6, AOC3, AP1G2, AP2B1, APBB3, APH1B, APOA5, APPL2, AQP7, ARFGEF1, ARHGAP17, ARHGAP23, ARHGAP27, ARHGAP28, ARHGAP30, ARHGAP40, ARHGAP5,
ARHGEF12, ARHGEF17, ARHGEF18, ARID4A, ARID5B, ARMC9, ARMCX5, ARMH3, ARSA, ARSD, ARVCF, ASIC3, ASIC4, ATF6B, ATF7IP, ATN1, ATOH8, ATP10D, ATP1B2, ATP6V0A1, ATP6V1A, ATP7B, ATRX, ATXN1, ATXN7L1,
AVPR2, B3GALT2, B3GALT4, BAIAP2L2, BAIAP3, BAMBI, BAZ2A, BAZ2B, BBS1, BBX, BCAM, BCKDHB, BCL9, BGN, BLCAP, BLTP1, BMP5, BMPR2, BRINP3, BRWD1, BSDC1, BTBD19, C11orf71, C1D, C1orf115,
C1orf198, C20orf204, C21orf91, CABP7, CACFD1, CACUL1, CADPS, CADPS2, CALCOCO1, CAMK2A, CAMK2B, CAPN7, CARD6, CARNS1, CASKIN2, CASTOR2, CATSPERG, CAV1, CAVIN2, CCDC126, CCDC136, CCDC148, CCDC171, CCDC183, CCDC74A,
CCDC74B, CCDC78, CCDC80, CCDC85C, CCL11, CCNYL1, CD207, CD24, CD37, CDH19, CDHR4, CDK18, CDKL2, CDKN2A, CDKN2B, CEACAM19, CEBPD, CELSR2, CEMIP2, CEP112, CERT1, CFH, CFL2, CGB7, CGN,
CHAD, CHADL, CHD6, CIC, CILK1, CILP, CIMIP2A, CIROZ, CITED2, CLCN3, CLCNKA, CLIC3, CLIP3, CLPX, CLSTN1, CLTC, CLXN, CMBL, CNN2, CNNM3, CNPPD1, CNTNAP1, COG8, COL11A2, COL14A1,
COL3A1, COL5A1, COL5A2, COLGALT2, COQ8B, CORO6, CPT1A, CPZ, CREB3L1, CRELD1, CRIP2, CRTAC1, CRTC1, CSAD, CSDC2, CSPG4, CTF1, CTIF, CTNNA1, CTNND1, CTSE, CTSK, CUEDC1, CUL4B, CXADR,
CXXC5, CYB5D2, CYP27C1, CYP2A6, CYSRT1, CYTH3, DAAM1, DAB2, DAG1, DAGLA, DAPK1, DAPP1, DBN1, DCAF7, DCTN1, DDR1, DECR2, DENND11, DENND4C, DENND5B, DENND6B, DHRS1, DIO2, DIP2C, DIS3L2,
DMPK, DMXL1, DMXL2, DNAJC13, DNAJC15, DNAJC6, DNHD1, DNM3, DNMT3A, DOC2A, DOCK1, DSCAM, DTX3, DUSP16, DVL3, DYNC2I1, EDEM3, EDIL3, EDN2, EEA1, EEIG1, EFCAB13, EFEMP2, EFNB1, EHD2,
ELAVL2, EML6, ENAH, ENO4, EPHA5, EPHX1, EPN3, EPPK1, ERC1, ERV3-1, ETAA1, ETFDH, EXD1, EYA1, EZH1, F2R, F2RL2, FAM168A, FAM193B, FAM227B, FAM228B, FAM229A, FAM53C, FAT4, FBXO11,
FBXO17, FBXO2, FCGR1A, FGB, FGFR2, FGGY, FHDC1, FHIP2A, FHIP2B, FKBP15, FKBP6, FLNA, FLNB, FMN1, FMN2, FNBP1, FOXB1, FOXL2NB, FOXO1, FOXO6, FSCN2, FSTL1, FTCD, FYCO1, FYN,
GAL3ST3, GAL3ST4, GALNT15, GANC, GASK1B, GCC2, GCLC, GFRA1, GFRA3, GGT7, GIPR, GJC2, GLCCI1, GLI4, GLIS2, GLP2R, GNAL, GOLGA1, GOLGA2, GOLGA6B, GOLGB1, GPATCH2L, GPC1, GPER1, GPR162,
GPR176, GPR78, GPRIN1, GPRIN2, GRAMD2B, GRIK5, GRIPAP1, GRK3, GSTA4, GTF2I, GUCY1A2, GYPC, H2AC6, H2BC15, H2BC21, H2BC4, H2BC5, H3C13, H3C7, H4C15, HABP4, HAGHL, HDIP1, HECTD4, HEG1,
HEMK1, HEXD, HEXIM1, HHIPL2, HIF1AN, HKDC1, HLF, HLX, HMBOX1, HMCN1, HMG20A, HMGN5, HOMER2, HRH3, HSF2BP, HSF4, HSPB1, HSPB3, HSPB7, HSPG2, HTR1D, HTRA3, HUWE1, ID3, IDS,
IDUA, IFT140, IFT74, IFT81, IGF2R, IGSF9B, IKZF2, IL16, INPP5J, INPPL1, INTU, IP6K2, IQCE, IREB2, IRS2, ISYNA1, ITGAV, ITPKC, ITSN1, ITSN2, IZUMO4, JARID2, JMJD7-PLA2G4B, KANK4, KANSL1,
KANSL1L, KAT2B, KAT6B, KATNIP, KCND1, KCNMB3, KCTD10, KCTD12, KCTD20, KDM3B, KDM4B, KDM5A, KDM6B, KIAA0232, KIAA0319, KIAA0930, KIDINS220, KIF13A, KIF5A, KIFC2, KLHL22, KLHL28, KLHL3, KMT2E, KRABD2,
LAMA5, LAMB1, LAMP5, LANCL1, LASP1, LBP, LCN12, LCNL1, LDB2, LDB3, LIAT1, LIMCH1, LIMS2, LIX1L, LLGL2, LMNB2, LMNTD2, LMOD1, LNPEP, LNX1, LPAR4, LPAR5, LPIN3, LRCOL1, LRG1,
LRP6, LRRC27, LRRC56, LRRC7, LRRC75B, LRRC8D, LRSAM1, LUZP1, LUZP2, LYST, MAFA, MAP1B, MAP3K12, MAP4K2, MAP4K4, MAPK12, MAPKBP1, MARCHF6, MARK4, MAST3, MATN2, MAU2, MAVS, MBD6, MBNL2,
MBTD1, MC1R, MCF2L, MDK, MED12, MED24, MED25, MEF2A, MEF2C, METAP1, METAP1D, METAP2, METTL21A, MEX3B, MFAP4, MFSD6, MGST2, MIB1, MIDEAS, MINK1, MISP3, MKNK1, MLXIP, MLXIPL, MMAB,
MMP11, MMP19, MMP23B, MON2, MRAS, MRNIP, MRTFA, MRTFB, MSRB3, MTARC1, MTARC2, MTMR11, MTMR3, MTSS2, MTUS2, MUC1, MXRA8, MYD88, MYL5, MYL7, MYL9, MYLK3, MYO15B, MYO18A, MYO1E,
MYO5C, MYRF, MZF1, NACAD, NALCN, NANOS1, NAP1L2, NAPEPLD, NAV1, NBEA, NBEAL1, NBEAL2, NCKAP5L, NCOA1, NCOA2, NCOA7, NDN, NDRG2, NDST3, NECTIN2, NEIL1, NEK1, NEK11, NEK6, NEO1,
NFIX, NFKBIA, NFYB, NHSL2, NHSL3, NIBAN1, NISCH, NKPD1, NLGN2, NLRP1, NLRP4, NOL4L, NOTCH2, NPEPPS, NPRL3, NPY4R2, NQO1, NR1H3, NR3C1, NR4A2, NRBP2, NSG1, NTN3, NUAK1, NUMA1,
NUMBL, NUTM2D, NXPE3, NYNRIN, OBSL1, OFD1, OLFML1, OLR1, OPLAH, OR4P4, OSBP2, OSBPL7, OSGEPL1, OSR2, P2RX6, P4HTM, PABIR3, PABPC4L, PACS1, PALLD, PANX2, PAPLN, PAQR6, PARD3B, PATJ,
PCDH10, PCDHB16, PCDHB9, PCDHGA12, PCMTD2, PCSK1N, PCSK4, PCYT1A, PDE1C, PDE4DIP, PDGFRB, PDLIM1, PDPR, PEAK1, PEG10, PERCC1, PEX11G, PFN2, PGAP1, PGGHG, PGRMC2, PHKB, PHLDB3, PIEZO2, PIGG,
PIGN, PIGQ, PIK3C2B, PIK3R1, PIK3R3, PIKFYVE, PILRA, PIM2, PIP4K2A, PIR, PJA2, PKD1L1, PKP2, PKP3, PLA2G6, PLCD3, PLCD4, PLCXD3, PLEKHA6, PLEKHG5, PLEKHH2, PLEKHH3, PLPPR3, PLXDC1, PLXNA2,
PLXNA3, PLXNB1, PLXNB2, PNMA2, PODNL1, POGZ, POLM, POLN, POMT1, POSTN, POU2F1, PPIP5K2, PPM1N, PPP1R12B, PPP1R3C, PPP2R5D, PRDM11, PRICKLE1, PRICKLE2, PRKCA, PRKD2, PROCA1, PRPH2, PRR14L, PRRT2,
PRSS23, PTBP3, PTCH1, PTCH2, PTGES3L, PTGR1, PTK2B, PTPRG, PTPRJ, PYROXD2, QKI, QRICH2, R3HDM2, RAB3GAP2, RAB8B, RABL2A, RALGAPB, RARG, RASA4, RASA4B, RASSF4, RBL2, RBM47, RC3H1, RDH16,
RDX, REL, RERE, RERGL, REST, RFX1, RFX7, RHBDF1, RHOBTB3, RHPN1, RIBC1, RIMOC1, RNF111, RNF123, RNF144B, RNF170, RNF213, RNF38, ROBO1, ROM1, ROS1, RSPH3, RSRP1, RTL5, RYBP,
SARM1, SBDS, SCARF2, SCN9A, SCNN1D, SDC2, SEC16A, SEMA3A, SEMA3C, SEMA3D, SEMA3E, SEMA3F, SEMA5B, SEMA6C, SEPSECS, SERHL2, SERINC1, SETBP1, SETD1B, SGPP2, SH2D3C, SHF, SHISA4, SHOC1, SIDT2,
SIGLEC1, SIGLEC15, SIK2, SIX5, SLC12A6, SLC16A8, SLC20A2, SLC22A31, SLC25A27, SLC25A36, SLC26A1, SLC26A11, SLC27A2, SLC29A4, SLC2A11, SLC34A3, SLC38A10, SLC38A2, SLC49A3, SLC4A3, SLC52A3, SLC5A2, SLC5A3, SLC60A2, SLC6A16,
SLC6A20, SLC8B1, SLC9C1, SLC9D1, SLIT3, SLITRK1, SLITRK5, SMARCD3, SMIM10L2B, SMTNL1, SNCA, SOCS1, SORBS1, SOWAHD, SOX18, SP8, SPATA3, SPATA31H1, SPATA6L, SPEF2, SPEG, SPEM1, SPHK2, SPIN3, SPSB4,
SPTAN1, SPTBN1, SPTBN5, SRCIN1, SSBP2, SSC5D, ST8SIA6, STAC, STAG2, STAG3, STARD5, STAT2, STAT3, STEAP2, STH, STING1, STON1-GTF2A1L, STXBP5, SVIL, SYNC, SYNE1, SYNGAP1, SYNPO, SYTL1, TAB2,
TAFA2, TAS1R3, TBC1D3L, TCF25, TCF7L1, TCF7L2, TCIM, TCIRG1, TCTN1, TECPR1, TEKT5, TENM1, TENM3, TET1, TET2, TEX14, TEX22, TGFB3, THBS3, THNSL2, THRB, TIAM2, TJP1, TKT, TLCD2,
TLE4, TLL1, TMC4, TMEM130, TMEM139, TMEM191C, TMEM198, TMEM253, TMEM35A, TMEM38A, TMEM63A, TMEM67, TMEM80, TMEM88, TMEM94, TMPRSS4, TNFRSF4, TNFSF9, TNK1, TNKS, TNNI3, TNNT2, TNRC6B, TNS2, TNS3,
TNXB, TOGARAM1, TOM1L2, TP53BP1, TPCN2, TRAFD1, TRIM16, TRIM37, TRIM6-TRIM34, TRIM73, TRO, TRPC4, TRPV1, TSC2, TSGA10, TSPEAR, TSPYL2, TTBK2, TTC12, TTLL3, TTLL7, TULP2, TUT4, TXNRD1, UBE4B,
UBL4A, UBN1, UBN2, UBXN2B, UBXN7, UCHL1, UGCG, ULK1, UNC119, UNC13B, UPF2, UPK3B, USP48, USP9X, UST, VAMP2, VAMP8, VANGL2, VAV3, VCPIP1, VGLL4, VIT, VPREB3, VPS13C, VPS39,
VSTM2L, VWCE, WASF1, WASHC4, WASL, WDFY3, WDPCP, WDR5B, WDR91, WFIKKN1, WFS1, WHRN, WNT5A, YKT6, YPEL4, ZBED3, ZBTB26, ZBTB41, ZC3H7B, ZFHX4, ZFTRAF1, ZGLP1, ZIC4, ZKSCAN1, ZKSCAN2,
ZKSCAN8, ZMIZ2, ZMYM3, ZMYM5, ZNF117, ZNF219, ZNF223, ZNF226, ZNF251, ZNF318, ZNF345, ZNF385B, ZNF425, ZNF433, ZNF436, ZNF493, ZNF500, ZNF503, ZNF512, ZNF516, ZNF580, ZNF608, ZNF629, ZNF671, ZNF726,
ZNF785, ZSCAN16, ZSCAN4, ZXDA, ZYG11B

Down-regulated or lower (1711):
CDC6, ROBO4, MAP7D1, PRMT5, YBX1, ZBTB2, GPATCH11, PNPO, VDR, SMIM29, CLMP, MMACHC, MINDY3, NAA20, ASPH, RPUSD1, HAUS8, RPL29, UBXN8, AOX1, MMD, RPL15, NOG, FKBP4, M6PR,
BZW1, ZNF792, PPIH, CYP1A1, RPL37, PHLDA1, EML1, AK1, COQ10B, R3HCC1, ANKRD39, XDH, ARMC10, AMIGO2, MYL12B, MICAL2, PRDX5, SLC35G2, RSAD1, SLC26A4, CHCHD2, ALDH7A1, POLE3, POLR2J, AK2,
BLOC1S6, ZNF410, TSLIG1, HSPA9, UBASH3B, TMED2, DIMT1, RTCA, ALG13, MECR, COX4I1, PDSS1, MRPS31, SLC25A32, CTDSPL, PAQR3, PPM1G, HPCAL1, FOSL1, PYGO1, SNRPG, COL13A1, PFDN4, AVEN, QSOX1,
HILPDA, MCPH1, CEP128, BOLA2-SMG1P6, INPP1, TSPAN4, KIAA2013, RPF2, RCL1, MCAT, CDC14A, SDC1, TPMT, SRPRB, UQCRC1, RPS25, SEMA7A, RPL36AL, ABCA13, ARHGAP10, COXFA4L3, SLC6A17, NOP10, LHX1, PMEPA1,
ZNF143, CAP1, PES1, RPL22L1, GNG4, SLC25A5, TYRP1, SREK1IP1, EIF3C, EIF4EBP1, KCTD15, WNT7B, SNRPF, SNRPA1, CRHBP, STX2, HOXB3, ATP1B3, CPSF3, SH3GL3, RYK, ULK3, PHB1, ATP5MJ, DDX56,
TBC1D1, NPAS2, HOXB2, KXD1, CCDC124, TANK, MICU2, DDX27, TASP1, DNAJA3, TMEM200A, SYAP1, SNX11, CNOT7, SNRPD3, FIP1L1, ZFAND2A, ERO1A, FAM89A, AXL, STOML2, CCT3, LSM2, SLIRP, DLAT,
RPL27, GRPEL1, CHPT1, MAEA, MAPKAPK3, EIF1AX, MOK, DESI2, EIF2B3, PSMD2, DHPS, INHBB, PDAP1, VEGFA, SIGLEC9, TMEM126A, OLA1, FAXC, VIM, SEC61B, KARS1, RELL2, RAB28, FAM20C, SOWAHC,
SHROOM1, BAIAP2L1, NDUFS3, RAB5C, ARF1, PLK3, HSD11B1, RAB3B, BOLA3, COL16A1, MRPS5, FBXO22, SMTN, DYNC1LI1, IL11, SEPSECS, MCRIP1, KLF4, COX7A2, NGRN, SSU72, TAF13, RBPJ, FNIP2, DNAAF2,
ARIH2, RPL7A, GNL2, PAPPA, SNCB, CRCP, RTCB, CCNC, LRFN1, MT1X, UTP4, ETF1, PTRH2, UTP11, PSMB1, PRSS12, ITPRID2, TMED7, ZNHIT3, SACK1A, TARBP1, RARS1, RSL24D1, DMBT1, RAD54B,
SELENOS, MRPL39, ZNF57, MTCH2, SEC11A, NENF, CD47, ZNF511, RAB39A, NDUFA5, EIPR1, GUSB, NDUFAF2, TOE1, EIF3B, SEC13, THBD, FHL2, ARMC1, ETV4, MEAK7, SELENOT, ADPGK, INTS13, GSPT1,
NCBP2AS2, SLC14A1, PTPN12, RPL9, MIX23, SYPL1, COX16, CT45A1, TIMM22, RASSF10, MKRN2, ITCH, EBPL, NGF, SNRPE, SLC25A2, NMD3, CCDC51, ESRRA, TIMCC, NANP, RBFA, NONO, RINT1, KLF6,
NHEJ1, ANKLE1, DNAH14, MGLL, MARCHF3, PQBP1, RSBN1L, LRPPRC, NOL7, PSMA5, SLC25A19, GMPS, MRPS15, SCYL1, PRPF19, DLGAP3, METTL18, GPAA1, PAPSS2, PABPC4, POLR2H, NAE1, MSANTD3, CIAO2A, MRPL58,
RAD21L1, MAPKAP1, HNRNPH3, CENPS-CORT, DCTD, POLR3B, FHOD1, ADCY8, HNRNPK, KMT5A, CNBP, ECM1, KIAA1755, ARF6, LYZL4, TFPI2, SAP30BP, ANKH, SOCS5, WT1, HRAS, STK35, ITGA4, PSMD6, ADISSP,
MRPL11, GNB5, KIFC3, ACTR5, EFTUD2, DUSP4, TUSC2, GFER, RBMX2, EXOSC8, HSD17B10, KHDRBS3, SCRN1, RPS16, RPS10, DNAAF5, PPA1, RAB23, DLST, TXNL4A, ASB1, RPS8, SPATS2L, SLC25A33, MACROH2A1,
ALKBH2, VCL, IWS1, HSPA12A, CCNE1, GTF2F1, PSMD9, CCT6A, EMC8, MRPL30, BRD9, RPAP3, ITGB1BP1, TCP1, SPOCD1, NAXD, BECN1, MRPL36, HNRNPF, ECHDC1, EEF1D, TTC7B, RPL26L1, NUP43, HDAC2,
G3BP1, FOXD1, BAG5, TRIM14, MTERF3, TMEM165, EIF1AD, RPL39, TNFAIP2, ADSL, AGPAT5, HSPA6, ANAPC15, GRSF1, RNF215, MRPS34, RAB1A, PMAIP1, DDA1, XYLB, MRTO4, MUL1, CIBAR1, HSP90AB1, LCMT2,
NDUFB3, FOXN2, ATAD3A, SLC45A3, KRT81, SNRNP40, SERBP1, SSBP1, VKORC1, STX1A, MRPS26, BOLA2B, EMP1, THUMPD3, RPS13, NAMPT, HM13, MAGEB2, ZNF697, PXDN, POLR2K, SLC25A22, NOP56, GADD45A, RAI1,
DENND4B, EFHD2, KANSL2, CPSF6, SAR1B, MTIF2, COX8A, BTBD10, NDUFB9, DUSP2, UBE2T, CLIC1, SLC19A1, SSR1, PRADC1, SLBP, PTPMT1, TFAP4, HYCC1, TBL2, UFM1, DDX10, SIGMAR1, SEC23B, RPS4X,
GSTO1, DCBLD2, NDUFV2, WSB2, RPL35, SCO1, HOXD4, TMTC4, SDK1, GNL3, PRTFDC1, FRG1, TMEM97, NSMCE4A, USF2, MRPL35, RPS17, TRMT61A, SPANXB1, PODXL2, CHRNA6, DHX30, NXT1, RANBP1, ELL,
HDGFL3, SRFBP1, SORD, CDCA7L, SLC35A2, MRPS2, RBM34, PPWD1, ITPKA, TXNL1, RHOB, LONRF3, CNDP2, MRFAP1, SMNDC1, OSBPL6, NUP54, CETN3, SHLD2, CHST3, LAMC2, KDSR, HGH1, ZMYND19, IKBIP,
KLF16, EIF5AL1, OLIG2, CHD1L, YWHAQ, RHEBL1, RIOX2, UBE2D2, AIRIM, SNRPB2, TBX3, SLC25A6, CAPN2, REXO4, ZNF77, NUDCD1, NEMP2, TMEM185B, SNX9, COPS6, ACP7, ORAI1, RGS10, DUSP6, TRIM25,
SLC25A3, PRSS22, PEX3, MRPL46, CDC123, MRM3, NUTF2, THAP12, NKX2-6, DUS4L, PTX3, NUP37, RPE, COX17, NOP14, NUDT5, SLC9A7, DONSON, UBA52, EIF5, DENND1A, ARMC6, MNX1, GTF3A, GYG1,
VARS1, RPRD1B, IL18R1, PSME3IP1, FARSA, ETV5, SF3A1, C2CD2, GNG5, MRPS23, GALE, TTL, C6orf141, SSRP1, SCG2, METTL13, MRPL19, PTGES2, UBL4A, PDXP, PRMT1, GSG1, RAET1E, SPCS1, METTL5,
FXN, SNRPA, MTFR1, MCTS1, NUP88, ABLIM3, RNF168, COTL1, DCTN6, PWP1, SELPLG, ARL4C, MAP6D1, TOMM5, IRAK1, SLC16A1, RPS29, DMAC1, POLR2C, PEBP1, QSOX2, FKBP1A, RNPS1, TXK, TMTC2,
PIH1D1, DGKZ, CERS2, ACTN1, DNAJC17, WDR74, CHRNA5, GRID1, CUL1, PRR35, CLDN1, TOMM6, ALG5, RNF8, RNASE2, PXMP2, DVL1, IL1RAP, PAK1IP1, IMPDH2, LRRFIP2, SLF2, EIF2S1, GEMIN4, RTRAF,
HNRNPC, SELENOW, ZNF670, FLVCR1, BTN3A3, CACYBP, ASCC2, SIRPB1, C11orf24, NECTIN1, MRPS22, RUNX2, RAD23A, TSPAN14, SIX1, SLC7A1, RASEF, SINHCAF, EEF2KMT, MRGBP, TUFM, GADD45GIP1, IFRD2, CHCHD3, NIBAN2,
CLTB, NETO2, MACIR, CDC42SE2, GNB4, BOP1, ZNF710, HNRNPA1, MND1, AKAP1, RER1, VAPB, TRIM39, LYPLA1, BEND3, CHCHD4, YAP1, RRP9, TMEM167B, MCFD2, KIF21B, TAF10, B4GALT2, UBE2V2, C1QBP,
PFDN2, ENTPD6, CSF2RB, TBCA, MEMO1, TATDN1, ERCC1, PPY, HGS, LRP8, MRPL48, UNC5A, ZNF787, GPR3, PRIM1, STRIP2, RPS2, IRAK2, WDFY2, ZNF595, SCO2, SPSB1, EFNA5, SURF4, DNER,
LAS1L, USP32, CD22, UXT, NDUFAF4, EPHB2, SF3B5, ZDHHC14, POLRMT, ZNG1C, FUCA2, JPH1, GOT2, GPR137C, MRPS18B, NIPAL1, NT5M, CAMTA1, VAV2, SSB, MPP4, ATP5PB, TSEN34, C10orf67, HES4,
POLR3F, PPP1R1C, CCM2, PRPSAP1, NTMT1, ENTR1, CAPZA1, SLC39A14, DCUN1D5, CCZ1B, PCGF6, NMT1, ATG101, EXOSC4, FRMD4A, GCSH, MAGEA6, AIDA, XRCC5, DENR, TIMM8A, MRM2, NKX3-1, DNPEP, RPL23A,
TPD52L2, RPL36, ARHGEF28, SPPL2A, OR51B2, ZNG1F, FIS1, CMSS1, NOP16, RND3, SRMS, SPRY2, FAM204A, SLC27A4, RPL36A, SPRY4, CFAP144, PRCC, URI1, RPS19BP1, KPNA7, GART, SIPA1L3, ZNF672, CNIH3,
ZNF496, PAM16, FABP5, MAPK9, CSK, SEC14L3, NAA10, METTL2A, ZNF622, FRMD8, RPL12, COA4, GPAT3, RPL14, VBP1, MTPN, RASSF3, BYSL, PTGES3, POMP, GEMIN7, RHPN2, TWF1, REXO2, CALM1,
TMEM41A, CCT4, TRIT1, EIF3M, PALB2, ANP32A, SLC25A26, SLC71A2, SLC6A15, PAICS, CANT1, COPS7A, TBP, IFRD1, PARL, GDI2, NT5E, LEPROTL1, RPL22, RNASE1, PRPF38B, ITPRIPL1, AKAP12, ITGA3, COL4A6,
SELENOF, PCOLCE2, SPANXA2, RNF126, LSM12, MAIP1, HMGXB3, FASTKD4, COPZ1, TRIM11, CYGB, PRPF38A, WDR12, TTC7A, GAPDH, UQCRH, CISD1, ADAMTS6, TOR1A, PPP1CC, NBPF10, PRPF40A, SLC9A3, TGDS, NPAT,
CTU2, PRMT3, EIF2S2, DAW1, FARP1, EIF6, CFAP119, ATP10A, CDCP1, VDAC1, RASA3, CTNNBL1, RRP1B, CKLF-CMTM1, RPL32, MCAM, ELOVL1, DUSP12, ITGA6, SH3TC2, SUB1, CORO2B, EIF3K, EBNA1BP2, TMSB10,
TRIM55, COPS3, SNX24, RCAN2, PSG6, DNAJA2, PLEKHA3, SMYD5, PRELID3B, EFNB2, ACOT7, IER3, MRPL12, AP3S2, SYNJ2, SERP1, SFRP1, CRLS1, MAFG, APOO, SRP72, HMBS, RNF182, ALOXE3, MRPL20,
TBC1D15, TMEM11, NFE2L3, ASCC3, METTL8, MRPL37, RHOG, SDHB, AFG3L2, PSMD12, SLC20A1, ZNF593, CEP41, SOCS6, HSPA8, STC2, SMURF1, EIF3I, CUL2, SOAT1, PTPN9, NDUFAB1, VPS37C, LIAS, NME1,
CDR2L, LAP3, CDK5R1, CDK5RAP1, INTS10, PPP2CA, MYH16, ZPR1, SLC35F2, PSMB2, ATP5PF, IPO5, GEMIN6, PSMA1, CEBPZ, FAM241A, SLC35B4, PPP2R2A, SPINDOC, SSR3, KIAA1191, PFDN1, QDPR, GFPT2, ITPRIP,
PHB2, COA7, RBM15B, ANXA10, CCT7, PHLDA2, LRRC8E, DDX50, FAM81A, TGM2, SH3BGRL3, PSMB7, RELL1, DPM1, SMURF2, CIAPIN1, RPL7L1, XRCC6, SIPA1L1, ABTB2, DEGS1, AUP1, RRP8, CMPK1, EIF4A3,
ARPC5L, PTPRN, ZDHHC7, LYSMD2, UBE2L3, PHC2, VOPP1, AMOTL1, CCT2, MEAF6, CDK11B, GTPBP8, KDELR2, POLR3G, ARID5A, WDR35, LMF2, RNF220, SLC6A2, GPRIN1, PCNP, TUBGCP2, USPL1, AADAT, POMGNT1,
EARS2, MYL12A, TCOF1, NHP2, CD44, ADO, PPIA, UBE2N, UBE2I, RPN1, SNAI2, MAP3K5, MRPL9, CHST10, TFB2M, ATOX1, TP53RK, LLPH, PDHA1, CWC15, CCNB1IP1, CALU, EIF4A1, BZW2, OSBPL3,
GPCPD1, SGTA, CCT8, UAP1, RBBP8, PAG1, HACD3, H3-3B, GPX1, AP1M1, PLAU, UQCC1, UBE2J2, XTBD1, TTC19, PRKX, HNRNPDL, TOMM22, MGAM, SBDS, FGFR1, LEMD1, MESD, ZDHHC6, PACC1,
NDUFA9, SETD3, SPTB, ILF2, APELA, ABT1, IRX3, RMP24, ZBTB38, SRPK1, NAT10, ATIC, CREM, DPH3, SNU13, CLPP, BTG3, TIPARP, NOAZFP, ADRM1, ADTRP, NEK7, STEAP1, NPM1, ETV1,
ZCCHC9, ZNRD2, RRP7A, DDX1, RPL37A, FAM174C, ATL1, DCLRE1C, UBE2E3, FBXL17, PDCD2L, RWDD1, NBPF15, LHFPL2, HHAT, DNAJC8, CT45A10, MAP3K21, MYO7B, SHROOM2, PPIE, CSRP1, FBL, SLC38A1, PSMA4,
CAB39, SERPINB8, RPL21, GRPEL2, PID1, PMS1, EIF2S3, DPH6, POP5, ZNF559, KLHL23, HBS1L, GINM1, TMEM147, PPIF, POFUT1, IER3IP1, GOLT1B, RECQL, VIPR1, HPRT1, MAFF, SEC61G, BCAR3, PLOD3,
DNTTIP1, SPAG7, PSMB3, SAAL1, HAUS1, HAUS2, CFAP184, ZNF74, RPL34, GNA12, RPS7, DFFA, ITPR3, ZNG1E, HRNR, NADK, TXNDC5, OSBPL11, WDR46, MYH15, UTP14A, SF3B6, SMAD3, TSEN2, SRP19,
GINS4, SPRED1, ABCG2, SF3A3, DNAJB6, CHST2, PPP1R14B, EEF1AKMT1, ZBTB14, KCNH8, PTPRB, NGDN, CTSC, TMEM120B, SNRNP35, NOC2L, SCGB3A2, RSL1D1, SSH1, NPM3, MAP2K1, EIF2A, TAGLN2, MYEOV, MRPL53,
LYRM2, GTF2E2, RRP36, STK24, TRPV2, GLO1, PLAUR, ERI3, B4GALT4, SF3B2, GLRX3, MRPL4, RIC8A, CNRIP1, TMEM70, XPO6, SLC35B1, TMEM38B, RCAN1, KPNA4, FAU, MTHFD2, MEX3D, SCLY, SOCS2,
MTAP, PUSL1, STEAP1B, STC1, GLRX5, HSPBP1, ZC3H15, CRYZ, MAGEA3, CXCL2, RPS23, OR51I2, SERPINE1, APCDD1L, STARD7, CDK7, RPL19, ANKRD18B, TXN2, EIF4E, MAGEA12, POLDIP2, MYG1, SOCS3, MRPL21,
PGM2, RAP2C, PSMA3, ATP5MK, GBX2, RANBP3, PPARG, TRIM65, CSNK1E, GIN1, ASPHD2, LIF, MRPL1, SAMM50, FLAD1, AAMP, IER2, TIMM50, LETM2, PATL1, INAFM2, MRM1, PRR7, ZNF598, MCL1,
KSR1, THOC7, MRPL24, RPS10-NUDT3, RPS26, VDAC2, GPRC5A, BUD31, PRKAB1, TPM3, YDJC, DPF3, HSF1, DNAJB1, NSA2, NUP58, RPF1, CIAO1, KLF11, MYNN, NOB1, RPS12, HMOX2, FAM168B, NUDC,
ATG3, CREB5, KRT18, NCK2, TRAPPC4, CGAS, NARS2, RBIS, PTPRF, REEP3, RPL6, SPTSSA, FAM107B, FAM3C, YWHAE, ABCF2-H2BK1, RPL17-C18orf32, CHMP7, PACRGL, RPUSD2, NIFK, TRAP1, ITGB5, NECTIN3, MRPL15,
WDR53, MORC4, TOMM20, RPL27A, NABP2, C1orf174, PPP3R1, C1orf74, NLE1, FOXK2, PLIN4, UBE2F, NCBP2, ALG3, ARID3B, IMPDH1, RNF25, PPP1R8, COLEC10, RNF114, PLEKHJ1, PODXL, PRG2, GPS1, CFAP20,
MTMR1, KCNN4, SANBR, WDR55, USF1, UNG, CTDNEP1, RP9, PA2G4, EBAG9, POLR3D, SYNE3, SUCLG2, PTPN11, MRPS10, TOR3A, FAAP24, SMIM13, CDKL1, ATP5F1B, PTMA, CEP83, YWHAB, MRGPRX3, CAMK2N2,
RPL31, SEPHS1, RALB, GTF2H3, ALDH1A3, TIMM29, ERCC3, UXS1, RNASE7, KTI12, ZFAND1, UBASH3A, BRIX1, SYTL2, PLEKHN1, ZNF365, FMNL3, PLP2, COX5A, PFN1, RPL38, ZCCHC17, XIAP, IPO7, MED19,
ARHGDIA, RUNX3, RGL4, E2F4, C11orf68, SACK1G, NME2, MAGEA2B, SMAGP, C11orf58, SLC35F6, LAMA1, DHRS13, IARS1, EID1, QTMAN, SNX5, ATP6V1G1, UQCRB, UCHL3, NR2C2AP, PCBP4, PRNP, SCAF1, GMNN,
SLC25A15, LRFN4, RPS27, SMAP2, MLPH, CNIH1, MRPS17, DDX19A, STAMBPL1, ZNF830, TBPL1, CCT5, EIF3D, RPS20, SDC4, UTP18, ENOPH1, TAF1B, GNB1, ELOB, NIP7, KCNG1, SHPK, SUMO2, MED4,
RAP1GDS1, DIRAS3, MRPS11, RAN, C12orf75, RPS15A, BCAP29, MRPL13, CFAP251, DPM2, NDUFB4, PREB, RAI14, PTP4A2, MSRA, C1GALT1, NTM, EEF1B2, TSR1, AFAP1L1, AATF, PRKCE, TOMM34, EIF5A2, SLC43A3,
UCK2, PIGU, DPAGT1, ALKBH8, ACOX2, CMC2, SLC25A37, NTHL1, GPN1, TLE3, ABHD17C, BMPER, ATP5F1E, TACO1, RFT1, NVL, NCS1, NIF3L1, PCDHGC4, KCTD4, RCC1, EIF3G, RTP3, LYRM7, PSMG1,
NTAQ1, LDLRAD3, TMEM271, TMEM181, MTHFD1L, GTF2F2, DPP9, EIF2B2, THSD4, SPHK1, POLR3H, ANP32B, RAMAC, BAG1, EIF1, RGS17, RUVBL1, PLSCR2, PINX1, SLC29A1, PTHLH, DEF8, TADA2A, TRIM13, CDK15,
POLR1F, CCND1, HYI, EMG1, ZBTB35, TXNDC9, ZNF544, ESD, MTRF1L, MTFMT, AP3S1, POP7, SEC11C, PPP2R3C, NAPG, RDH13, APPL1, TRMT10C, ADNP2, SLC61A1, MRPS9, STT3A, PRMT2IP, LY6K, ZNRF3,
TIMM9, DNAJC5, DUSP7, ATP5F1C, PITX1, PRKAG2, ATG7, TTC4, AP3M2, GALNT18, TAF8, TTPA, BCAS2, RPL35A, OBI1, MRPL38, DMBX1, RPS27A, SKIC8, STMN3, SLC28A3, EPB41L4B, PHF10, ARL5A, MBD4,
RPLP2, SPRED2, DOCK9, AHCY, METTL1, MAD2L2, MIMS1, METAP2, SP140, UBE2D3, WDR3, TTF1, HSPD1, TRAPPC2L, ACOT9, LRRC59, MAMLD1, SET, PPP2CB, RPL11, NIT2, PSMD8, UPP1, MRRF, RNASEH1,
MED9, MRPL23, CD200, RAP1GAP2, YARS2, PRKAR2A, CCDC59, PARP1, TTI1, AAGAB, DNAJB5, CCDC91, LDHB, TFDP1, DRAP1, PDCD2, TMEM158, NOC4L, TUBA1C, PSMD7, APEX2, C8orf76, PDHX, BCL2, BICD1,
CENPV, FADD, HMGA1, MCUR1, TRUB1, RIN1, TMEM64, PDCD1LG2, AFG2B, FOXF1, CDH13, SRRD, SH2D5, AZIN1, AARSD1, TFAP2C, MRPL17, SLC26A6, IL4R, PSMG2, ZNF695, RPL41, UBE2R2, PHF5A, USP48,
IL6, ANKS6, DPH5, USP53, FEZ2, OGFOD1, TMEM74, IMP4, DRG2, C1D, CSTF2, SNRPD2, MED8, CDK4, C9orf78, C19orf53, OSMR, WDR89, UBA2, FAM217B, PSMA6, CXCL8, RPL18, SARNP, ADORA2B,
MOCOS, FXYD5, EEF1AKMT4, SNRPC, CEP89, ANAPC5, MED27, SH3KBP1, TGFBI, THAP4, CDC37, RAB5IF, GNG12, MRPS35, DAXX, CSTF2T, PSMC1, LPAR3, HIVEP3, SH2B3, DTD2, MAK16, STK39, ZC3H18, PLPP2,
RPS14, EXOSC5, CAMK2N1, LOC102724023, NUDT21, DMAC2, TMEM14B, MOGAT1, SLC25A11, RABEPK, MT2A, LIN52, VGF, SMIM15, RIPPLY2, ARPC1A, ZFP36L2, MRPL3, PPP1R15A, RPL7, LMAN1, BMAL1, MTCH1, TACC1, TEX261,
MLXIPL, RPS21, ISLR2, KATNB1, MDGA1, ARFRP1, TVP23B, FAM50A, FTSJ1, TMEM177, LRCH1

Gene set: GSE145990 1 V 0 IBRUTINIB HUMAN
Study: GSE145990
